Organism: Homo sapiens
Source: Harmonizome dataset CM4AI KOLF21J CRISPRi Gene Perturbation Atlas
Set type: gene perturbation
Association: gene-gene perturbation associations by differential expression of gene A following perturbation of gene B
Measurement: gene expression by RNA-seq

Increased expression (235):
LIPH, UMOD, PDZD7, GJB5, GFAP, SIGLEC5, RSPO3, SLC30A4, GPR26, MYOM2, TBX15, TCHH, HORMAD2, HPCAL4, ZNF208, SCN2B, OR52A5, PLIN1, PGAM4, EPPIN, DGAT2L6, OR2B6, KCNRG, ADGB, EIF5,
ERAP2, SMCO3, CYP17A1, SOST, CHTF8, CD3D, PRDX1, TMEM52B, APOA1, PANO1, SPAG8, SERTM1, GCKR, NEUROG3, TCP11, S100A2, GALR2, HLA-DPA1, TNFSF4, TNFSF9, NMUR1, SPINT4, FBXL8, PRR20G, ZNF728,
CAPN9, OTOR, APOBEC3H, MYZAP, TSPAN1, GATA1, LOC114841035, CNTN5, SELE, IRAG2, MISP3, EXOC1L, AGA-DT, CD8B2, UBE2L5, SEPTIN12, AJM1, INKA1, TCIM, NIBAN3, PRG4, PCDHGC3, FAM131C, PCDHA3, ATP13A4,
ZNF98, SRL, TPBGL, GJA5, GJA4, ABCC9, LURAP1L, TMIE, OR8D4, GOLGA6L4, SAMD15, BLNK, ESR1, RUNX3, SLC45A2, SCIMP, MYH15, TLR8, CBLN3, GOT1L1, IFITM10, TTC16, CYP2C18, ADORA3, KLHL6,
ZNF541, SUPT20HL1, ERICH6, CD27, ERICH3, MRLN, MOG, MR1, KCNK9, PDCL2, PBLD, PCDHGB1, APOH, LHX2, CTAGE9, ANKRD63, UTS2R, CTXN3, MESP1, SLC4A1, PPP1R14D, ISL1, TF, P2RY13, BAHCC1,
DRD5, MAB21L3, CPA4, WFDC8, RBM24, GDPD3, LY9, EFCAB12, PMP2, ARHGAP40, ALOX15B, RPL35A, TSKS, ETV3L, USP17L7, ROM1, PPP1R27, STARD5, PIK3R6, OR52N2, WNT2, EIF4E1B, RGPD5, PPP1R3G, MMP3,
TYR, GOLGA6C, CYBB, ITGAM, CYP4Z1, GBX1, SLC36A3, C19orf38, PHYHIP, SCTR, BUD23, ANKRD18A, OARD1, RPL23A, ABRACL, COL9A3, TRA2B, MPND, ZBTB10, EFS, SLC39A7, FBXL20, MFAP2, ERG28, LIPT2-AS1,
PPA1, BEGAIN, WFDC13, DCLK2, FCSK, PDE6G, SDF2L1, IL1RAP, PRELID2, SEC61B, KDELR1, OTX1, SERPINB9, CPNE4, HIRA, CXCL14, TUBG2, SLC5A3, MEF2B, RPS8, ZNF626, USP30, CCDC32, ARPC1B, ARHGAP28,
ARL6IP5, GATB, MYBL2, COL6A1, KIF7, TRAIP, PALD1, SHARPIN, METTL6, TRABD2B, ARL6, HSPH1, COPS5, SCYL1, ZNF114, GTPBP10, NUMBL, HIPK1, TAGLN2, SLC7A11, SKAP1, FAM78B, WDR6, AURKAIP1, HNRNPH3,
GGT7, TMEM170A, CDC50B, ASIP, MAPK1IP1L, TMEM200B, RNF6, EIF3L, CATSPERB, TMEM150A

Decreased expression (148):
- SPATA12 (spermatogenesis associated 12)
- ZSCAN1 (zinc finger and SCAN domain containing 1)
- DVL2 (dishevelled segment polarity protein 2)
- CSGALNACT2 (chondroitin sulfate N-acetylgalactosaminyltransferase 2)
- TBXAS1 (thromboxane A synthase 1)
- PPARGC1A (PPARG coactivator 1 alpha)
- SLA2 (Src like adaptor 2)
- PON1 (paraoxonase 1)
- LMO1 (LIM domain only 1)
- AADACL3 (arylacetamide deacetylase like 3)
- CYGB (cytoglobin)
- RAI2 (retinoic acid induced 2)
- SLC13A5 (solute carrier family 13 member 5)
- AMIGO1 (adhesion molecule with Ig like domain 1)
- C1orf53 (chromosome 1 open reading frame 53)
- MYBPHL (myosin binding protein H like)
- MSC (musculin)
- WDR72 (WD repeat domain 72)
- CD38 (CD38 molecule)
- TIE1 (tyrosine kinase with immunoglobulin like and EGF like domains 1)
- NLRP1 (NLR family pyrin domain containing 1)
- NLRP7 (NLR family pyrin domain containing 7)
- LPO (lactoperoxidase)
- GLRA1 (glycine receptor alpha 1)
- NPIPA5 (nuclear pore complex interacting protein family member A5)
- SLITRK3 (SLIT and NTRK like family member 3)
- C5AR1 (complement C5a receptor 1)
- GNAT2 (G protein subunit alpha transducin 2)
- BATF2 (basic leucine zipper ATF-like transcription factor 2)
- SLC5A11 (solute carrier family 5 member 11)
- KLHL34 (kelch like family member 34)
- PCDHAC1 (protocadherin alpha subfamily C, 1)
- BBS5 (Bardet-Biedl syndrome 5)
- GSDMA (gasdermin A)
- TERB1 (telomere repeat binding bouquet formation protein 1)
- RBM46 (RNA binding motif protein 46)
- DAPL1 (death associated protein like 1)
- DENND2D (DENN domain containing 2D)
- IFI35 (interferon induced protein 35)
- VXN (vexin)
- SLC2A7 (solute carrier family 2 member 7)
- EPHA10 (EPH receptor A10)
- LRRC19 (leucine rich repeat containing 19)
- FPR3 (formyl peptide receptor 3)
- CPED1 (cadherin like and PC-esterase domain containing 1)
- SLC52A1 (solute carrier family 52 member 1)
- PLET1 (placenta expressed transcript 1)
- CAPN11 (calpain 11)
- TMEM139 (transmembrane protein 139)
- RASGRP3 (RAS guanyl releasing protein 3)
- IFIT2 (interferon induced protein with tetratricopeptide repeats 2)
- FBXL22 (F-box and leucine rich repeat protein 22)
- SCML2 (Scm polycomb group protein like 2)
- PAQR9 (progestin and adipoQ receptor family member 9)
- ZNF732 (zinc finger protein 732)
- CHST1 (carbohydrate sulfotransferase 1)
- ATP4A (ATPase H+/K+ transporting subunit alpha)
- BRPF1 (bromodomain and PHD finger containing 1)
- POLR2F (RNA polymerase II, I and III subunit F)
- DHRS1 (dehydrogenase/reductase 1)
- PSTPIP2 (proline-serine-threonine phosphatase interacting protein 2)
- AGFG1 (ArfGAP with FG repeats 1)
- F11R (F11 receptor)
- PNCK (pregnancy up-regulated nonubiquitous CaM kinase)
- SAR1B (secretion associated Ras related GTPase 1B)
- GGH (gamma-glutamyl hydrolase)
- ZMYM2 (zinc finger MYM-type containing 2)
- FIBCD1 (fibrinogen C domain containing 1)
- DHRS4 (dehydrogenase/reductase 4)
- PPRC1 (PPARG related coactivator 1)
- FSCN1 (fascin actin-bundling protein 1)
- USP49 (ubiquitin specific peptidase 49)
- USP44 (ubiquitin specific peptidase 44)
- STX5 (syntaxin 5)
- CPSF4 (cleavage and polyadenylation specific factor 4)
- FOXP1 (forkhead box P1)
- MIB1 (MIB E3 ubiquitin protein ligase 1)
- DRAXIN (dorsal inhibitory axon guidance protein)
- CYBRD1 (cytochrome b reductase 1)
- AFP (alpha fetoprotein)
- TTC28 (tetratricopeptide repeat domain 28)
- PIK3R4 (phosphoinositide-3-kinase regulatory subunit 4)
- MCOLN3 (mucolipin TRP cation channel 3)
- VASN (vasorin)
- RBM11 (RNA binding motif protein 11)
- ZFR (zinc finger RNA binding protein)
- CREBBP (CREB binding lysine acetyltransferase)
- EPM2A (EPM2A glucan phosphatase, laforin)
- MAD2L1BP (MAD2L1 binding protein)
- FITM2 (fat storage inducing transmembrane protein 2)
- H2BC18 (H2B clustered histone 18)
- ATP5F1E (ATP synthase F1 subunit epsilon)
- SBF1 (SET binding factor 1)
- C2orf81 (chromosome 2 open reading frame 81)
- ABCG2 (ATP binding cassette subfamily G member 2 (JR blood group))
- GAL3ST4 (galactose-3-O-sulfotransferase 4)
- ABI3BP (ABI family member 3 binding protein)
- RAB3IL1 (RAB3A interacting protein like 1)
- TRPC7 (transient receptor potential cation channel subfamily C member 7)
- SLC39A9 (solute carrier family 39 member 9)
- PGF (placental growth factor)
- C3orf18 (chromosome 3 open reading frame 18)
- ZKSCAN1 (zinc finger with KRAB and SCAN domains 1)
- FBXL18 (F-box and leucine rich repeat protein 18)
- THNSL2 (threonine synthase like 2)
- RITA1 (RBPJ interacting and tubulin associated 1)
- RB1 (RB transcriptional corepressor 1)
- SEMA4F (ssemaphorin 4F)
- PLAC8L1 (PLAC8 like 1)
- KLB (klotho beta)
- SPIN2A (spindlin family member 2A)
- AK9 (adenylate kinase 9)
- BANK1 (B cell scaffold protein with ankyrin repeats 1)
- ZNF93 (zinc finger protein 93)
- CYP46A1 (cytochrome P450 family 46 subfamily A member 1)
- RFX4 (regulatory factor X4)
- MPHOSPH9 (M-phase phosphoprotein 9)
- IQSEC3 (IQ motif and Sec7 domain ArfGEF 3)
- KLHDC4 (kelch domain containing 4)
- SLC9A7 (solute carrier family 9 member A7)
- MSANTD7 (Myb/SANT DNA binding domain containing 7)
- ZNF438 (zinc finger protein 438)
- SMIM11 (small integral membrane protein 11)
- TMEM178A (transmembrane protein 178A)
- SLC5A6 (solute carrier family 5 member 6)
- NCBP1 (nuclear cap binding protein subunit 1)
- B3GNT7 (UDP-GlcNAc:betaGal beta-1,3-N-acetylglucosaminyltransferase 7)
- MERTK (MER proto-oncogene, tyrosine kinase)
- CBLC (Cbl proto-oncogene C)
- GCNA (germ cell nuclear acidic peptidase)
- HERC5 (HECT and RLD domain containing E3 ubiquitin protein ligase 5)
- EEA1 (early endosome antigen 1)
- MOSPD1 (motile sperm domain containing 1)
- TBC1D19 (TBC1 domain family member 19)
- DHX16 (DEAH-box helicase 16)
- EPHA1 (EPH receptor A1)
- RNF135 (ring finger protein 135)
- VAT1 (vesicle amine transport 1)
- ZNF573 (zinc finger protein 573)
- PCK2 (phosphoenolpyruvate carboxykinase 2, mitochondrial)
- PKP2 (plakophilin 2)
- DELE1 (DAP3 binding cell death enhancer 1)
- SOS1 (SOS Ras/Rac guanine nucleotide exchange factor 1)
- MYB (MYB proto-oncogene, transcription factor)
- LNX2 (ligand of numb-protein X 2)
- DRG1 (developmentally regulated GTP binding protein 1)
- EMC8 (ER membrane protein complex subunit 8)
- DVL3 (dishevelled segment polarity protein 3)

Gene list: TRAPPC13
trafficking protein particle complex 13.  (NCBI Entrez Gene Database, 80006)
